# Sp8 Aggressive Hepatoblastoma Fgf8 GSE151347 1

Organism: Homo sapiens
Source: Enrichr library RNAseq Automatic GEO Signatures Human
Set type: genes differentially expressed between conditions of a GEO RNA-seq study

Up-regulated or higher (250):
ANKH, MBL2, XDH, GHR, ANGPTL6, TMEM45A, GDA, DPYS, IL1RAPL2, ALAS1, HAL, ASPG, AKR7A3, GPR88, ACO1, QDPR, HPX, GHITM, FERMT2, ZG16, ETNPPL, TTC36, COL6A6, RMC1, HAO2,
DHTKD1, NXNL2, DERA, SLC1A1, PLGLB1, USP9X, ETFA, AC114812.5, SULT1A2, SRD5A1, NNT, CPEB3, LARP1B, DDX19B, SLPI, CA2, SPRYD4, ISOC1, OXNAD1, UGT2B15, SLC7A2, ASL, PCCB, SLC38A4, HSD17B10,
UGT1A2P, GSTZ1, SPAG1, CYP2B6, SNX29P2, FAM9B, SMIM12, NBPF13P, SLC41A2, COX7B, NUDT16L2P, RBM47, CYP2C19, HOGA1, PAPSS2, CYP2A7, CHP1, SDSL, RP11-325P15.1, KCNJ3, RIDA, GLRX, SLC22A1, BCO2, ACMSD,
LONP2, C5, SDHB, KYNU, FAM110C, GNAO1, GAREM1, CXCL2, FBP1, CTPS1, CYP2G1P, WDR72, VXN, SERPING1, SLC27A2, KDSR, CCND2P1, C3P1, MCC, SDHD, CYP2C8, CDC37L1, TPMT, RP11-178C3.1, NIPAL1,
NAV2, ABCB11, SORBS1, CYP2A6, GREM2, FCAMR, LPA, BX842568.2, NNMT, ATG2A, VNN1, NAMPT, GOT1, UGT1A9, SDHA, GNE, F9, KMO, GSTA1, LYVE1, CACNB2, TTC39C, PGLYRP2, ACADL, NBPF8,
AQP3, UROC1, C9, CYP2B7P, SRD5A2, ZNF788P, UGP2, DECR1, SDS, TMEM82, GLT1D1, RDH16, SUCLG2, SEC14L3, HIGD1A, KGD4, CFHR3, RBP4, PPP1R1A, CITED2, MGLL, TMPRSS2, GBP7, GRIN2B, PHYH,
RNF130, DNAJB3P, ADGRG7, CYP2C18, HSD17B13, GFRA1, APOF, HAAO, SERPINB8, CHST4, TBX15, BBOX1, MAT1A, ACADS, TRPM8, GBA3, CFAP57, CLYBL, GLS2, MGST1, ITSN1, NTN1, KCND3, SLC10A1, CYP1A2,
PTS, EDEM1, FETUB, PCK2, KNG1, POLR1E, ALDOB, RAB27A, OGDHL, TTR, PDLIM5, HMGCL, GPAT3, RP11-397G17.1, ARHGEF26, RP11-400G3.5, ZNF273, CDA, SLC37A4, AC114812.10, AC009963.3, TAT, CTSL, ABHD2, PLGLB2,
ABHD5, GCH1, RNASE4, FXYD1, DHODH, SPTBN2, CYB5A, PEMT, PXMP2, SHMT1, GNMT, CHCHD10, ARK2C, MTND4P19, OSBPL9, GCLM, CYP2C58P, ACAA2, MCCC1, AQP4, CIDEB, PWWP3B, MYOM1, TRIM55, CFHR5,
ANO5, FAH, SLC46A3, ADORA2BP1, CCPG1, GLYATL1, APBA1, GUSB, RP11-74M13.4, CYP2A13, TIGD2, FAHD2A, CECR2, ETFDH, DNAJC25, ASS1, BCKDHB, USP38, MMUT, HRG, BMP10, CREG1, ADH1C, SLC25A4, ERICH5

Down-regulated or lower (250):
ABCC10, ABCC5, ADCY6, AKAP8L, ANKRD65, AP3M2, AP4M1, ARHGEF28, ARMC9, ASIC1, ASPSCR1, AXIN2, BAMBI, BAX, BBS2, BCAM, BIK, BMF, BMP4, BRD3, BTN2A2, C1QTNF3, C9orf152, CASKIN1, CCDC34,
CCDC97, CDK6, CDKN2A, CEL, CEP131, CEP250, CIZ1, CKB, CLIP2, CPNE1, CRTAP, CUEDC1, CUL7, DET1, DLG3, DLK1, DLX5, DNMT3A, DNMT3B, DOCK6, DRC7, DUSP26, DVL2, DYNC1I1, DYRK1B,
DZIP3, EDARADD, EDDM3A, EHMT2, EID2B, EIF2B4, ELP1, EPCAM, EPHB2, EPS8L3, ESM1, FAM219B, FAM3B, FBXL19, FDFT1, FGD1, FMNL2, FOXJ1, FSD1L, GLUL, GNPAT, GPC3, GRAMD1A, GRK3, GSDME,
GTF3C5, GXYLT2, H2BC8, H2BC9, HAUS5, HDAC11, HES5, HNRNPA1P16, HOXA3, HOXA4, HS6ST1, HSDL1, IFFO1, IGDCC4, IGF2BP1, IGF2BP2, IKBKE, INPP5D, INPP5E, ITGA6, ITGAE, KCNJ5, KIF7, KMT5C, L3MBTL1,
LAMA3, LDB1, LEF1, LGR5, LLGL1, LRRC37B, LRRC45, LYZ, LZTS2, MACROH2A2, MAGED1, MAGED2, MAGED4, MAGED4B, MAP4K4, MAPK3, MARCHF9, MED24, MIER2, MLLT6, MMP11, MSH5, MSL1, MTA3, MUSTN1,
NAT14, NELFA, NKD1, NOTUM, NPB, NPEPL1, NPNT, NYNRIN, OBSL1, ODAM, OSBPL7, OTUB2, PARD3B, PARVB, PAX2, PCED1A, PCGF2, PCP4, PEG10, PEG3, PHYHIPL, PIAS3, PIK3C2B, PIP4K2B, PLCG1,
PLVAP, POU2AF3, PPOX, PPP2R3B, PRAG1, PRDM16, PRKAA2, PRR15L, PRRT1, PTK7, PTP4A3, PTPDC1, QPCT, RAB42, RANGRF, RASL10B, RGL2, RGS12, RHBDL3, RHBG, RHOBTB1, RHOBTB2, RHPN1, RNF43, RP11-501C14.7,
RP11-89K11.1, RPL23AP7, RUSC1, SEPTIN8, SH2B1, SIN3B, SIX4, SLC13A3, SLC1A3, SLC1A4, SLC22A11, SLC25A14, SLC25A35, SLC26A11, SLC26A2, SLC26A6, SLC6A7, SLC6A9, SLC7A6, SLF2, SMYD2, SNHG32, SOX13, SP5, SP6,
SPAG8, SQLE, SRC, SRGAP2, SRRM3, SSC4D, STK36, STOX1, STXBP6, SUGP1, SYT15, TAF6, TAOK2, TARBP1, TBCK, TBX2, TCF15, TCIRG1, TMEM44, TMEM94, TMEM98, TNFRSF19, TP53I3, TRIB2, TRIM17,
TRIM65, TRPC1, TTLL1, TUBG2, USP21, WASHC2A, WBP1, WFS1, XRCC1, XYLT2, ZFTA, ZMYM3, ZNF362, ZNF385C, ZNF512, ZNF579, ZNF580, ZNF610, ZNF692, ZNF703, ZNF704, ZNF710, ZNF775, ZNF821, ZNRF3

Study: GSE151347
